Organism: Homo sapiens
Source: Enrichr library LINCS L1000 Chem Pert
Set type: genes differentially expressed after treatment with a drug or compound
Resource: https://clue.io/

Up-regulated or higher (112):
- ACKR3 (atypical chemokine receptor 3)
- ADH1B (alcohol dehydrogenase 1B (class I), beta polypeptide)
- ALB (albumin)
- ALDH5A1 (aldehyde dehydrogenase 5 family member A1)
- AP3S1 (adaptor related protein complex 3 subunit sigma 1)
- APOB (apolipoprotein B)
- ASPN (asporin)
- ATF3 (activating transcription factor 3)
- BANK1 (B cell scaffold protein with ankyrin repeats 1)
- BCAT1 (branched chain amino acid transaminase 1)
- CALD1 (caldesmon 1)
- CCL20 (C-C motif chemokine ligand 20)
- CCL4 (C-C motif chemokine ligand 4)
- CCN1 (cellular communication network factor 1)
- CCN2 (cellular communication network factor 2)
- CCN5 (cellular communication network factor 5)
- CD52 (CD52 molecule)
- CD9 (CD9 molecule)
- CDK5R1 (cyclin dependent kinase 5 regulatory subunit 1)
- CDKN1A (cyclin dependent kinase inhibitor 1A)
- CEP70 (centrosomal protein 70)
- CHI3L1 (chitinase 3 like 1)
- CKB (creatine kinase B)
- CLU (clusterin)
- COL11A1 (collagen type XI alpha 1 chain)
- CPE (carboxypeptidase E)
- CSRP2 (cysteine and glycine rich protein 2)
- CTSL (cathepsin L)
- CTSV (cathepsin V)
- CXCL13 (C-X-C motif chemokine ligand 13)
- CXCL2 (C-X-C motif chemokine ligand 2)
- DUSP1 (dual specificity phosphatase 1)
- ECM1 (extracellular matrix protein 1)
- EGR1 (early growth response 1)
- EMP1 (epithelial membrane protein 1)
- EPAS1 (endothelial PAS domain protein 1)
- EPHX1 (epoxide hydrolase 1)
- EZR (ezrin)
- FAIM (Fas apoptotic inhibitory molecule)
- FBLN1 (fibulin 1)
- FGG (fibrinogen gamma chain)
- FHL1 (four and a half LIM domains 1)
- FMO3 (flavin containing dimethylaniline monoxygenase 3)
- FOS (Fos proto-oncogene, AP-1 transcription factor subunit)
- FOSB (FosB proto-oncogene, AP-1 transcription factor subunit)
- GADD45B (growth arrest and DNA damage inducible beta)
- GEM (GTP binding protein overexpressed in skeletal muscle)
- GLUL (glutamate-ammonia ligase)
- GPM6A (glycoprotein M6A)
- GPNMB (glycoprotein nmb)
- GSDME (gasdermin E)
- H1-2 (H1.2 linker histone, cluster member)
- HDAC9 (histone deacetylase 9)
- HLA-DQA1 (major histocompatibility complex, class II, DQ alpha 1)
- ID2 (inhibitor of DNA binding 2)
- ID4 (inhibitor of DNA binding 4)
- IDS (iduronate 2-sulfatase)
- IER3 (immediate early response 3)
- IFITM1 (interferon induced transmembrane protein 1)
- IGFBP7 (insulin like growth factor binding protein 7)
- JAG1 (jagged canonical Notch ligand 1)
- KRT6A (keratin 6A)
- LAMP1 (lysosome associated membrane protein 1)
- LAMP3 (lysosome associated membrane protein 3)
- LDOC1 (LDOC1 regulator of NFKB signaling)
- MAFB (MAF bZIP transcription factor B)
- MEF2C (myocyte enhancer factor 2C)
- MFAP5 (microfibril associated protein 5)
- MMP9 (matrix metallopeptidase 9)
- MS4A1 (membrane spanning 4-domains A1)
- MXRA7 (matrix remodeling associated 7)
- NCF2 (neutrophil cytosolic factor 2)
- NR4A1 (nuclear receptor subfamily 4 group A member 1)
- NR4A2 (nuclear receptor subfamily 4 group A member 2)
- NR4A3 (nuclear receptor subfamily 4 group A member 3)
- P2RX5 (purinergic receptor P2X 5)
- PACSIN3 (protein kinase C and casein kinase substrate in neurons 3)
- PCDH7 (protocadherin 7)
- PDE2A (phosphodiesterase 2A)
- PDK4 (pyruvate dehydrogenase kinase 4)
- RAB31 (RAB31, member RAS oncogene family)
- RIOK3 (RIO kinase 3)
- RPS6KA2 (ribosomal protein S6 kinase A2)
- S100A9 (S100 calcium binding protein A9)
- SAT1 (spermidine/spermine N1-acetyltransferase 1)
- SCPEP1 (serine carboxypeptidase 1)
- SELENBP1 (selenium binding protein 1)
- SELENOP (selenoprotein P)
- SFN (stratifin)
- SFRP4 (secreted frizzled related protein 4)
- SH3BGRL (SH3 domain binding glutamate rich protein like)
- SLC2A3 (solute carrier family 2 member 3)
- SOCS2 (suppressor of cytokine signaling 2)
- SOD2 (superoxide dismutase 2)
- SORBS2 (sorbin and SH3 domain containing 2)
- SPON1 (spondin 1)
- SPON2 (spondin 2)
- STC1 (stanniocalcin 1)
- STK26 (serine/threonine kinase 26)
- SYBU (syntabulin)
- TCTA (T cell leukemia translocation altered)
- TFPI2 (tissue factor pathway inhibitor 2)
- TMEM158 (transmembrane protein 158)
- TMOD1 (tropomodulin 1)
- TMSB15A (thymosin beta 15A)
- TNFAIP3 (TNF alpha induced protein 3)
- TSPAN7 (tetraspanin 7)
- TUBB2A (tubulin beta 2A class IIa)
- TUSC3 (tumor suppressor candidate 3)
- VEGFA (vascular endothelial growth factor A)
- VTCN1 (V-set domain containing T cell activation inhibitor 1)
- YPEL5 (yippee like 5)

Down-regulated or lower (52):
ABCE1, ACTG2, AKR1B10, ALDH1A1, ASCC3, ATP1B1, CCNA2, CD164, CLTC, CSE1L, DHRS2, DKK1, EMG1, FABP7, FBL, FCGBP, G3BP1, GPX2, GRWD1, HPGD, ITGA6, LASP1, LSM6, LTF, MRPL12,
MRPL17, MYLK, PEG3, PHB1, PIP4K2B, POLE2, PPP3CA, PRMT1, REXO2, RNPS1, RPS11, SLC16A3, SPINK1, SPINT2, SRPX, SRSF1, STK10, SUV39H1, SYNCRIP, TCN1, TFF1, TIAM1, TOP2A, TSPAN8, TXLNA,
XBP1, ZDHHC6

Gene list: LJP005 HT29 24H-AS-601245-10
